Organism: Homo sapiens
Source: Harmonizome dataset Tahoe Therapeutics Tahoe 100M Perturbation Atlas
Set type: drug perturbation
Association: gene-drug perturbation associations by differential expression of gene following drug perturbation
Measurement: gene expression by RNA-seq

Increased expression (100):
- SOD2 (superoxide dismutase 2)
- CD44 (CD44 molecule (IN blood group))
- EEF2 (eukaryotic translation elongation factor 2)
- STC1 (stanniocalcin 1)
- FTH1 (ferritin heavy chain 1)
- UGCG (UDP-glucose ceramide glucosyltransferase)
- RND3 (Rho family GTPase 3)
- LDHA (lactate dehydrogenase A)
- HDAC9 (histone deacetylase 9)
- NAV2 (neuron navigator 2)
- HLA-E (major histocompatibility complex, class I, E)
- NAMPT (nicotinamide phosphoribosyltransferase)
- KYNU (kynureninase)
- NDRG1 (N-myc downstream regulated 1)
- GBE1 (1,4-alpha-glucan branching enzyme 1)
- SPTBN1 (spectrin beta, non-erythrocytic 1)
- HUWE1 (HECT, UBA and WWE domain containing E3 ubiquitin protein ligase 1)
- ELL2 (elongation factor for RNA polymerase II 2)
- LOX (lysyl oxidase)
- FNIP1 (folliculin interacting protein 1)
- ERO1A (endoplasmic reticulum oxidoreductase 1 alpha)
- ZFP36L1 (ZFP36 like 1 zinc finger CCCH-type)
- PLOD2 (procollagen-lysine,2-oxoglutarate 5-dioxygenase 2)
- HIVEP2 (HIVEP zinc finger 2)
- ARRDC3 (arrestin domain containing 3)
- LRRFIP1 (LRR binding FLII interacting protein 1)
- MXI1 (MAX interactor 1, dimerization protein)
- AKAP12 (A-kinase anchoring protein 12)
- SFTPA2 (surfactant protein A2)
- RPS2 (ribosomal protein S2)
- ADM (adrenomedullin)
- HIF1A (hypoxia inducible factor 1 subunit alpha)
- TENT5A (terminal nucleotidyltransferase 5A)
- BNIP3 (BCL2 interacting protein 3)
- ITGA2 (integrin subunit alpha 2)
- NRIP1 (nuclear receptor interacting protein 1)
- FLNB (filamin B)
- AHR (aryl hydrocarbon receptor)
- PLIN2 (perilipin 2)
- ABL2 (ABL proto-oncogene 2, non-receptor tyrosine kinase)
- CXCL8 (C-X-C motif chemokine ligand 8)
- LAMP2 (lysosome associated membrane protein 2)
- C3 (complement C3)
- PABPC1 (poly(A) binding protein cytoplasmic 1)
- CITED2 (Cbp/p300 interacting transactivator with ED-rich tail 2)
- ZBTB38 (zinc finger and BTB domain containing 38)
- LOXL2 (lysyl oxidase like 2)
- APP (amyloid beta precursor protein)
- PGK1 (phosphoglycerate kinase 1)
- RBMS3 (RNA binding motif single stranded interacting protein 3)
- PRELID2 (PRELI domain containing 2)
- UBA6 (ubiquitin like modifier activating enzyme 6)
- SPAG9 (sperm associated antigen 9)
- SPSB1 (splA/ryanodine receptor domain and SOCS box containing 1)
- DOCK5 (dedicator of cytokinesis 5)
- MMP12 (matrix metallopeptidase 12)
- DCBLD2 (discoidin, CUB and LCCL domain containing 2)
- ATP13A3 (ATPase 13A3)
- SOX9 (SRY-box transcription factor 9)
- CDK19 (cyclin dependent kinase 19)
- ARFGEF3 (ARFGEF family member 3)
- WDFY1 (WD repeat and FYVE domain containing 1)
- HSP90AB1 (heat shock protein 90 alpha family class B member 1)
- TFPI (tissue factor pathway inhibitor)
- ICAM1 (intercellular adhesion molecule 1)
- NR3C1 (nuclear receptor subfamily 3 group C member 1)
- FMNL2 (formin like 2)
- SIPA1L1 (signal induced proliferation associated 1 like 1)
- PPFIBP1 (PPFIB scaffold protein 1)
- SQSTM1 (sequestosome 1)
- HILPDA (hypoxia inducible lipid droplet associated)
- FHIP1A (FHF complex subunit HOOK interacting protein 1A)
- NOTCH2 (notch receptor 2)
- TRAM2 (translocation associated membrane protein 2)
- ARID5B (AT-rich interaction domain 5B)
- ITPR3 (inositol 1,4,5-trisphosphate receptor type 3)
- AKAP13 (A-kinase anchoring protein 13)
- ZMIZ1 (zinc finger MIZ-type containing 1)
- STC2 (stanniocalcin 2)
- MSN (moesin)
- MBNL1 (muscleblind like splicing regulator 1)
- DAB2 (DAB adaptor protein 2)
- IRAK2 (interleukin 1 receptor associated kinase 2)
- NFE2L1 (NFE2 like bZIP transcription factor 1)
- NT5C2 (5'-nucleotidase, cytosolic II)
- MBNL2 (muscleblind like splicing regulator 2)
- GFPT2 (glutamine--fructose-6-phosphate transaminase 2)
- CD109 (CD109 molecule)
- IGFBP3 (insulin like growth factor binding protein 3)
- CALR (calreticulin)
- STAT3 (signal transducer and activator of transcription 3)
- MINDY2 (MINDY lysine 48 deubiquitinase 2)
- BPTF (bromodomain PHD finger transcription factor)
- YEATS2 (YEATS domain containing 2)
- PAG1 (phosphoprotein membrane anchor with glycosphingolipid microdomains 1)
- PITPNC1 (phosphatidylinositol transfer protein cytoplasmic 1)
- MMAB (metabolism of cobalamin associated B)
- BNIP3L (BCL2 interacting protein 3 like)
- ETS1 (ETS proto-oncogene 1, transcription factor)
- DHRS3 (dehydrogenase/reductase 3)

Decreased expression (100):
FRMD4A TMSB10 SCD RPS6 FTL IQCJ-SCHIP1 PTMA MT2A TPT1 RPLP2 GLIS3 RPS19 RPS24 RPS23 MARCKS RPLP1 KCNMA1 RPS21 BICC1 PAPPA IER3 CDH13 UBE2E2 RPL32 RPL19
COL1A1 QKI PTPRK S100A9 RRBP1 DLG1 HNRNPA2B1 WSB1 IFIT2 RPS13 SOX5 RPL36A VCL VIM HLA-B ZMYND8 ZFAND3 EXT1 IFITM3 RPL35 HNRNPH1 RBM39 FRMPD4 TEAD1 RPS10
ATRX DEK SBF2 IFITM1 FRMD5 ARF4 RPS14 SLC8A1 AGAP1 RPL11 FAM20C NUCKS1 RPL35A RPL36 CADM1 RPL23 EIF4A1 ISG15 EIF4G3 CLMP RPL38 SLC35F3 MYH9 TMEM132D RPL12
AHNAK COL1A2 P4HA2 RPL8 AFF3 NAV1 COL7A1 RPL31 CHD6 ARID1B RPS4X LUC7L3 HMGA1 SHOC2 UTRN AKT3 DIAPH2 RPS29 RPS11 BNC2 DHFR IARS1 ZNF609 HDLBP ASTN2

Set: Terfenadine_SNU-423
Terfenadine perturbation in SNU-423 cell line (Tahoe Therapeutics)
